# Cd64 F4 80Hi Cisplatin-Induced GSE135921 1

Organism: Mus musculus
Source: Enrichr library RNAseq Automatic GEO Signatures Mouse
Set type: genes differentially expressed between conditions of a GEO RNA-seq study

Up-regulated or higher (250):
Abcf2, Abhd11, Aimp2, Aldoa, Alg3, Anp32b, Anxa3, Ap2s1, Aprt, Arhgdib, Atp5f1b, Atp5mc1, Atp5mc3, Atp5po, B4galnt1, Banf1, Bax, Bcl2a1a, Bcl2a1d, Bcl2l1, Bst2, C1qbp, C5ar1, Ccdc86, Ccl2,
Ccng1, Ccr1, Cd300lf, Cd52, Cd84, Cdkn1a, Cebpb, Cfl1, Ch25h, Clec4n, Colgalt1, Commd3, Cops6, Coro1a, Coro1c, Cox4i1, Cox5a, Cox5b, Cox6a1, Cox6b1, Csnk2b, Cxcl14, Cyp4f18, Ddx39a, Dpep2,
Dynlrb1, Ebna1bp2, Eef1g, Eif2s1, Eif2s2, Eif3b, Eif3g, Eif3i, Eif3l, Eif4a-ps4, Eif4a1, Eif4a3, Eif4ebp1, Eif5a, Eif6, Elob, Emb, Eno1, Erhrt-ps, Exoc4, Fcgr3, Fkbp1a, Fxyd5, Gapdh, Gart,
Gm10053, Gm10275, Gm10359, Gm12671, Gm15500, Gm15501, GM20390, Gm7336, Got2, Gpr35, Gpr84, Hacd2, Hint1, Hmbs, Hmgn1, Hmgn2, Idh3a, Iscu, Itgam, Kank3, Ldha, Lgals9, Lhfpl2, Lrrc59, Lsm4,
Luzp1, Mapkapk3, Mars1, Mcm2, Mdh2, Mif, Milr1, Mmp14, Mrpl12, Mrpl33, Mrpl52, Mrto4, Ms4a6c, Ms4a6d, Msr1, Myl12a, Naa10, Naca, Ncf4, Ndufa11, Ndufa12, Ndufa8, Ndufv2, Nedd8, Nhp2,
Nme1, Nolc1, Nop56, Nt5dc2, Ntpcr, Nubp1, Nutf2-ps1, Pa2g4, Paqr7, Pdlim7, Pfn1, Pgam1, Pgd, Pgk1, Phb2, Phlda3, Pkm, Plin2, Plk3, Plp2, Pmepa1, Pno1, Pnp, Ppa1, Ppp1r14b,
Prdx1, Prdx5, Prelid3b, Psma1, Psma4, Psma6, Psma7, Psmb1, Psmb2, Psmb3, Psmb4, Psmb5, Psmb6, Psmb7, Psmc1, Psmc2, Psmc3, Psmc4, Psmc5, Psmd13, Psmd14, Psmd2, Psmd3, Psmd4, Psmd6,
Psmd8, Ptgs1, Ptpn1, Pycard, Rab4b, Rab5if, Rack1, Ran, Ranbp1, Rap2a, Rnase4, Rnh1, Rpl10a, Rpl14, Rpl15, Rpl15-ps3, Rpl19, Rpl26, Rpl28, Rpl29, Rpl31, Rpl35, Rpl35rt, Rpl36al, Rpl37,
Rpl4, Rpl6, Rpl8, Rps15, Rps17, Rps19, Rps26, Rps27l, Rps8, Rtcb, Rwdd1, Sac3d1, Samsn1, Sars1, Sdc4, Sec13, Sfxn1, Spp1, Slc25a4, Slc25a5, Slc3a2, Slc7a5, Slfn2, Smdt1, Smim3,
Smn1, Sptlc2, Srm, Ssbp4, Tagln2, Taldo1, Tes, Thyn1, Timm23, Timm50, Tmbim1, Tmed3, Tmem119, Tomm40, Tspan4, Tspo, Tuba1b, Tuba1c, Tubb6, Txn1, Ucp2, Unc119, Uqcrb, Uqcrq, Ybx3

Down-regulated or lower (250):
9930111J21Rik2, Abca9, Abcg3, AC139131.1, Acsl3, Adam19, Adam22, Adcy4, Adgre4, Adgre5, Adgrl3, Agmo, Ankrd44, Anks1, Antxr2, Apol7c, Arap1, Arhgap12, Arhgap15, Arhgap17, Arhgap18, Arhgap31, Arhgap5, Arhgef6, Atp2c1,
AW549877, Bicra, Cadm1, Calcoco1, Calhm2, Camk1d, Casp2, Cat, Cbfa2t3, Cbx7, Ccdc50, Ccr2, Cd1d1, Cd209a, Cd74, Cd82, Cep120, Chd2, Ciita, Clec2i, Clec7a, Clk1, Cln8, Cmah, Crim1,
Ctdsp2, Cxcl9, Cybb, Cyp27a1, Cyria, Dclre1c, Dennd1a, Dgkd, Dgkh, Dhx40, Dnase1l3, Dnmt3a, Dock1, Dse, Ece1, Eeig2, Engase, Enpp4, Eps8l1, Erbin, Ets1, Exoc6b, Far1, Fbrsl1, Fbxl12,
Fcgr4, Fgl2, Flnb, Fmo5, Fnbp1, Fnip1, Foxp1, Fut4, Galnt10, Gbp2, Gbp2b, Gm12185, Gm20696, Gm42927, Gramd2b, Grk3, Gvin4, H2-Aa, H2-Ab1, H2-DMb1, H2-Eb1, H2-K2, H2-Ob, H2ac25, Hacd4,
Hdac5, Hepacam2, Hltf, Hpgd, Ighm, Igsf9, Il10ra, Il15, Il1rl1, Ip6k1, Iqgap2, Itga4, Itga8, Itga9, Jarid2, Kcnj2, Khnyn, Kif3c, Klhl24, Kmt2a, Kmt5c, Lacc1, Leng8, Lpar5, Lpar6,
Lpin2, Lrch3, Lrrk1, Man1a, Marcks, Matk, Mctp1, Mef2c, Mink1, Mmp13, Mycbp2, Myof, Myom1, N4bp2l1, Narf, Ncoa3, Nedd9, Negr1, Nfatc2, Nfkbie, Niban1, Nod1, Nr3c1, Otud1, Oxct1,
P3h2, Pcyt1a, Pde4dip, Pdxk, Phf1, Pip4k2a, Plekhg3, Plxna4, Plxnc1, Plxnd1, Prex1, Prkch, Ptchd1, Ptprc, Ptpro, Rab43, Rapgef2, Rasa3, Rasa4, Rb1, Rassf4, Rnf122, Rock2, Rps6ka5, Rptor,
Samtor, Sdc3, Selenop, Sema4a, Sema4d, Sema6d, Spic, Serpinb8, Sft2d2, Sgk3, Sipa1l1, Sirpb1a, Slamf7, Slamf8, Slc15a2, Slc15a4, Slc28a2, Slc40a1, Slc44a1, Slc44a2, Slc46a3, Slc4a7, Slc9a9, Smad3, Smarca2,
Smchd1, Snx29, Spata13, St6gal1, St8sia4, St8sia6, Stag2, Stard9, Stat5b, Stbd1, Rp2, Stom, Stx16, Stxbp3, Swap70, Syne2, Tanc2, Tbc1d31, Tbc1d5, Tent5a, Tgfbr1, Tgtp2, Themis2, Tle1, Tlr12,
Tlr4, Tmcc3, Tmem191, Tmem51, Tmem64, Tmem67, Tmx3, Tns3, Tpcn1, Tsc22d2, Tspan13, Tspan33, Txndc16, Utrn, Vav2, Vcpip1, Vwa5a, Washc4, Wdfy3, Wdr81, Wls, Zbtb20, Zeb2, Zfp395, Zfyve28

Study: GSE135921
